Gene list: "1,4-chrysenequinone"-1773
Species: Homo sapiens
Database: Enrichr library Old CMAP
Set type: genes differentially expressed after treatment with a drug or compound
Resource: http://www.broadinstitute.org/cmap/

Up-regulated or higher (100):
ACKR5 LMF2 STK17A NCOA3 RHPN1-AS1 SRSF7 ID2 TNFAIP2 HSPA6 APBA2 ADCYAP1 HFE RAB11B FASTK ZNF473 ME1 TMEM242 PLCB2 TRAPPC12 CATSPERZ HSPB1 SRD5A2 TRIM10 NF1 EPB41L3
IL24 NFKBIA PHLDA3 TNFAIP1 FTH1P5 MPZL1 CYP1B1 CLSPN STIP1 TCAF1 ARHGAP33 ZNF609 HSPH1 ADAM8 LOC100289563 FTH1 HSP90AA1 ABHD3 CCT6B SPR WDTC1 GPR27 PGAP6 DNAJB1 RELB
RIT1 BAG3 ATXN1 LY6G6C DLG3 DNAJA1 NQO1 ALDOB H2BC10 GATA2 MAPK8IP3 GCLM OPRL1 DNAJB4 SLC33A1 TXNRD1 HMOX1 KIF3C H2BC8 H2AC17 SLC7A11 MARCKS VIPR2 SPDEF STAT1
HSPA4L NR2F2 PSG3 ABITRAM TNFRSF21 TMEM127 SQSTM1 CTSL BIN1 DDR1 NDRG2 FLNC MAGED2 PIAS2 LOC171220 PKD1 HSPA8 IER5 PBX1 FSCN3 ARL4C NEAT1 TFEC CA12 RORC

Down-regulated or lower (100):
- ALPK1 (alpha kinase 1)
- HEATR3 (HEAT repeat containing 3)
- PCYT2 (phosphate cytidylyltransferase 2, ethanolamine)
- GINS2 (GINS complex subunit 2)
- RUVBL1 (RuvB like AAA ATPase 1)
- RUFY2 (RUN and FYVE domain containing 2)
- MCRS1 (microspherule protein 1)
- CAD (carbamoyl-phosphate synthetase 2, aspartate transcarbamylase, and dihydroorotase)
- NME6 (NME/NM23 nucleoside diphosphate kinase 6)
- MYC (MYC proto-oncogene, bHLH transcription factor)
- HNRNPAB (heterogeneous nuclear ribonucleoprotein A/B)
- ITGAL (integrin subunit alpha L)
- SLC22A4 (solute carrier family 22 member 4)
- ASAP1 (ArfGAP with SH3 domain, ankyrin repeat and PH domain 1)
- SNX17 (sorting nexin 17)
- BCL10 (BCL10 immune signaling adaptor)
- SCRIB (scribble planar cell polarity protein)
- BYSL (bystin like)
- CDC73 (cell division cycle 73)
- PRDM13 (PR/SET domain 13)
- NARS2 (asparaginyl-tRNA synthetase 2, mitochondrial)
- NACC2 (NACC family member 2)
- SRBD1 (S1 RNA binding domain 1)
- DNAAF2 (dynein axonemal assembly factor 2)
- MCM7 (minichromosome maintenance complex component 7)
- CBFA2T3 (CBFA2/RUNX1 partner transcriptional co-repressor 3)
- DDX21 (DExD-box helicase 21)
- TBC1D31 (TBC1 domain family member 31)
- WDR18 (WD repeat domain 18)
- CD302 (CD302 molecule)
- CCDC86 (coiled-coil domain containing 86)
- COA7 (cytochrome c oxidase assembly factor 7)
- CLSTN1 (calsyntenin 1)
- SMG9 (SMG9 nonsense mediated mRNA decay factor)
- RBM47 (RNA binding motif protein 47)
- GNAI2 (G protein subunit alpha i2)
- NCAPH (non-SMC condensin I complex subunit H)
- CX3CR1 (C-X3-C motif chemokine receptor 1)
- RLIG1 (RNA 5'-phosphate and 3'-OH ligase 1)
- HDHD5 (haloacid dehalogenase like hydrolase domain containing 5)
- MT1HL1 (metallothionein 1H like 1)
- CTPS1 (CTP synthase 1)
- PHLDA2 (pleckstrin homology like domain family A member 2)
- SLC5A6 (solute carrier family 5 member 6)
- TCERG1 (transcription elongation regulator 1)
- C3AR1 (complement C3a receptor 1)
- IFRD2 (interferon related developmental regulator 2)
- MCM3 (minichromosome maintenance complex component 3)
- COQ2 (coenzyme Q2, polyprenyltransferase)
- GFI1 (growth factor independent 1 transcriptional repressor)
- CS (citrate synthase)
- SAMHD1 (SAM and HD domain containing deoxynucleoside triphosphate triphosphohydrolase 1)
- SLC16A10 (solute carrier family 16 member 10)
- ITPRID2 (ITPR interacting domain containing 2)
- HACD3 (3-hydroxyacyl-CoA dehydratase 3)
- NIPSNAP2 (nipsnap homolog 2)
- KIF21B (kinesin family member 21B)
- CD82 (CD82 molecule)
- SDHAF3 (succinate dehydrogenase complex assembly factor 3)
- PUS7 (pseudouridine synthase 7)
- EGLN2 (egl-9 family hypoxia inducible factor 2)
- RBM28 (RNA binding motif protein 28)
- FAM222B (family with sequence similarity 222 member B)
- THOC6 (THO complex subunit 6)
- KBTBD11 (kelch repeat and BTB domain containing 11)
- BRIX1 (biogenesis of ribosomes BRX1)
- BDH1 (3-hydroxybutyrate dehydrogenase 1)
- ACSL5 (acyl-CoA synthetase long chain family member 5)
- CCDC25 (coiled-coil domain containing 25)
- RPE (ribulose-5-phosphate-3-epimerase)
- SLC39A14 (solute carrier family 39 member 14)
- SASH3 (SAM and SH3 domain containing 3)
- RRS1 (regulator of ribosome synthesis 1)
- WDR3 (WD repeat domain 3)
- ABHD14A (abhydrolase domain containing 14A)
- PRCC (proline rich mitotic checkpoint control factor)
- NVL (nuclear VCP like)
- CACNA2D3 (calcium voltage-gated channel auxiliary subunit alpha2delta 3)
- EBNA1BP2 (EBNA1 binding protein 2)
- FAM216A (family with sequence similarity 216 member A)
- UTP20 (UTP20 small subunit processome component)
- TOMM22 (translocase of outer mitochondrial membrane 22)
- AACS (acetoacetyl-CoA synthetase)
- ENO2 (enolase 2)
- NUBP2 (NUBP iron-sulfur cluster assembly factor 2, cytosolic)
- MAGOHB (mago homolog B, exon junction complex subunit)
- CRYBG3 (crystallin beta-gamma domain containing 3)
- CDC7 (cell division cycle 7)
- NETO2 (neuropilin and tolloid like 2)
- NIP7 (nucleolar pre-rRNA processing protein NIP7)
- IMPACT (impact RWD domain protein)
- MRTO4 (MRT4 homolog, ribosome maturation factor)
- APPL1 (adaptor protein, phosphotyrosine interacting with PH domain and leucine zipper 1)
- ZW10 (zw10 kinetochore protein)
- SIGMAR1 (sigma receptor chaperone 1)
- URB2 (URB2 ribosome biogenesis homolog)
- SLC75A1 (solute carrier family 75 member 1)
- ORM1 (orosomucoid 1)
- CHST10 (carbohydrate sulfotransferase 10)
- POLR1HASP (POLR1H antisense, pseudogene)
